Gene list: AA-27-TF89_0.01uM
Species: Homo sapiens
Database: Harmonizome dataset NIBR DRUG-seq U2OS MoA Box Gene Expression Profiles
Description: Dose=0.01uM, 1-(6-((2-((6-Amino-5-nitropyridin-2-yl)amino)ethyl)amino)-2-(2,4-dichlorophenyl)pyridin-3-yl)-4-methylpiperazin-2-one targeting GSK3B (Novartis, 11548266)
Link: https://pubchem.ncbi.nlm.nih.gov/compound/11548266
Set type: drug perturbation
Association: gene-drug perturbation associations by differential expression of gene following drug perturbation
Measurement: gene expression by RNA-seq

Increased expression (78):
FTL RPS2 ATF4 SH3BGRL3 TAGLN2 CDC42EP1 PPP1R14B ZNF358 GRINA CCDC85B OAZ1 TNFRSF12A PFN1 RHOC FSCN1 SDC4 VEGFB SERF2 RPL29 MRPL43 PEA15 CDPF1 MZT2B FKBP4 ITM2C
EEF2 TSPAN4 MRPL12 AURKAIP1 PITX1 TLE5 CSRP1 RALY SRMS ZYX SLC25A39 FLNA ATP6V0C PYCR1 UBL4A HMGA1 SYNGR2 GPX4 CAPNS1 JDP2 RANGAP1 PKM NINJ1 LY6E LSM10
RPS19BP1 AUP1 MAD2L2 EIF3B FOSB CHMP1A PPIB YDJC RFNG RAB1B ARFGAP1 ATP5F1D EMP3 MT2A HRNR RACK1 METTL26 ARF1 LMNB2 GNB2 FBXW5 PRELID1 FAM241B BAX CD81
FSTL3 PNO1 MICALL1

Decreased expression (38):
- RRM2 (ribonucleotide reductase regulatory subunit M2)
- TPM1 (tropomyosin 1)
- CALM2 (calmodulin 2)
- RPL39 (ribosomal protein L39)
- MAGT1 (magnesium transporter 1)
- MAGED1 (MAGE family member D1)
- PPIA (peptidylprolyl isomerase A)
- KDM5B (lysine demethylase 5B)
- RPS29 (ribosomal protein S29)
- TMEM41B (transmembrane protein 41B)
- RPS27L (ribosomal protein S27 like)
- MAP3K7CL (MAP3K7 C-terminal like)
- RPS27A (ribosomal protein S27a)
- ZNF83 (zinc finger protein 83)
- PSMA2 (proteasome 20S subunit alpha 2)
- APOBEC3B (apolipoprotein B mRNA editing enzyme catalytic subunit 3B)
- LDHB (lactate dehydrogenase B)
- SELENOK (selenoprotein K)
- ROMO1 (reactive oxygen species modulator 1)
- RPL27 (ribosomal protein L27)
- C5orf46 (chromosome 5 open reading frame 46)
- RPS13 (ribosomal protein S13)
- ANXA2 (annexin A2)
- ATP5PO (ATP synthase peripheral stalk subunit OSCP)
- KRT10 (keratin 10)
- RSPRY1 (ring finger and SPRY domain containing 1)
- DYNLL1 (dynein light chain LC8-type 1)
- FAM111A (FAM111 trypsin like peptidase A)
- DHRS2 (dehydrogenase/reductase 2)
- RPS23 (ribosomal protein S23)
- CSE1L (chromosome segregation 1 like)
- PSMB1 (proteasome 20S subunit beta 1)
- RPS21 (ribosomal protein S21)
- IMMP1L (inner mitochondrial membrane peptidase subunit 1)
- NASP (nuclear autoantigenic sperm protein)
- RPS17 (ribosomal protein S17)
- UQCRQ (ubiquinol-cytochrome c reductase complex III subunit VII)
- NDUFS2 (NADH:ubiquinone oxidoreductase core subunit S2)
